Organism: Homo sapiens
Source: Enrichr library Sciplex Drug Perturbation Signatures 2025
Set type: genes differentially expressed after treatment with a drug or compound
Resource: https://jaspar.elixir.no/

Up-regulated or higher (500):
ABCC4 ABHD17C ABLIM1 ABR ACAD10 ACADVL ACBD6 ADAMTS10 ADNP2 AEBP2 AFF4 AGAP1 AGO3 AKAP12 AKAP13 ALDH18A1 APPBP2 APTX ARFGEF2 ARHGAP26 ARHGAP32 ARHGEF28 ARID2 ARID4B ARIH1
ARL15 ARL5B ARRB2 ASPHD1 ASPSCR1 ATG13 ATP2A2 ATP2C1 ATP6V0A1 ATXN1 ATXN2 ATXN7L1 B3GALNT2 BAIAP2L1 BASP1 BAZ2B BCAS1 BCLAF3 BECN1 BICC1 BIRC6 BMPR1B BRAF C2CD3 C5
CA12 CACNA1D CACNB2 CALD1 CAMK2N1 CAMSAP2 CAPN2 CAPZA1 CASK CATSPERB CCAR1 CCDC68 CDC42BPA CDR2 CEP112 CFH CHGB CHKA CLIP2 CNKSR2 CNTN1 COL4A5 COL4A6 COQ10B CORIN
CP CPEB4 CPLANE1 CRLS1 CSGALNACT1 CSNK1A1 CSTPP1 CTDSPL CTTN CYB5B CYFIP1 CYP24A1 CYP2S1 CYSTM1 DCTN4 DDB2 DENND5B DGKD DIP2B DKK1 DNAAF9 DNMT3A DOCK5 DSTN DTNB
DUSP5 DYNC1LI2 ECHDC1 EGLN1 EHBP1 EHMT1 EIF2AK3 EIF2B3 ELF3 ELK4 ELL2 ELMO1 ELP4 EML2 EML4 ENOSF1 EP300 EPS8 ERC1 ERC2 ERCC1 ERRFI1 ESYT2 ETF1 ETFA
ETNK1 ETS2 EXOC6 EXT1 EZR FA2H FAM107B FAM13B FAM168B FAM177A1 FAM222B FBXL20 FBXL4 FCGBP FGA FGB FGD6 FGG FN1 FNDC3B FOCAD FOSB FOSL1 FOSL2 FOXK2
FOXO1 FRMD8 FUBP3 FYCO1 GABRB3 GALM GAREM1 GCNT2 GDF15 GFPT1 GK5 GLG1 GMDS GNAQ GOLM2 GOLPH3 GOLPH3L GORASP2 GOSR1 GPCPD1 GPHN GPRC5A GRAMD1A GRID1 GSK3B
GTF3C2 GULP1 HDAC5 HDAC8 HEATR5A HECTD1 HERC4 HGSNAT HIF1A HIP1 HIPK3 HM13 HOMER2 HPGD HUWE1 IBTK IFT172 IGFBP4 IGSF1 IL15 INPP4B INVS IQCJ-SCHIP1 IRS2 ITCH
ITGAV ITGB1 ITGB4 JMJD1C KANSL3 KDM7A KEAP1 KHDRBS1 KIAA0319L KIF13A KIF13B KIFC3 KLF3 KLHL5 KMT2C KMT5B KYNU LAMB1 LARP1B LGR4 LHPP LIMA1 LIMCH1 LIMS1 LMBR1
LOC102724023 LOXL2 LPGAT1 LRMDA LRRC41 LSM14A LTBP1 LUC7L MACROD2 MAGI3 MAGT1 MAML3 MAP3K5 MAP3K8 MAP4 MAPK8 MARCHF7 MBNL1 MBTD1 MCU MED13L MED27 MEF2D METTL8 MGA
MICU1 MITF MKLN1 MON2 MORF4L1 MORF4L2 MSN MTUS1 MUC5B MYADM MYO10 MYO1E MYO5C NBEAL1 NCOA3 NCOA7 NDEL1 NEB NECTIN2 NFAT5 NFE2L2 NFIA NLN NOP53 NOSTRIN
NR1D2 NR4A1 NR4A2 NR4A3 NR6A1 NRG1 NUFIP2 NUMB ORAI2 ORC5 OTUD5 PAPPA PAPSS2 PATJ PBX1 PCBD2 PCDH9 PCED1B PDE10A PDE1C PDE3A PDE4B PDE4D PDE8A PDE8B
PDIA5 PDXK PER2 PGK1 PHACTR2 PHF12 PI4KA PIAS1 PIBF1 PICALM PIKFYVE PILRB PLA2G4A PLAUR PLCB1 PLEKHA5 PLPP3 PMEPA1 PMM2 PNISR POC1B POLG2 POLR2A PON2 PPARG
PPIB PPP1R21 PPP2CB PRKCA PRKCSH PRPF8 PSEN1 PTGS2 PTPN14 PTPRM PUM1 PUM2 R3HDM2 RAB1A RAB6A RACK1 RAI14 RALGAPA1 RAP1B RB1CC1 RBM26 RBM39 RBM6 RBMS2 RERE
RGS17 RHEB RHOBTB1 RHOQ RHPN2 RIC1 RIN2 RIOK3 RNASE1 RNF115 RNF130 RNF19A RPL13A RPL15 RPL28 RPLP0 RPS16 RPS6KA3 RPS6KC1 RPS9 RRM2B RRP12 RTN4RL2 RUFY1 S100PBP
SBF2 SCAI SEC31A SEC63 SEPTIN6 SERPINB1 SH3PXD2B SH3RF1 SHANK2 SHTN1 SIRT2 SLC12A2 SLC16A3 SLC16A4 SLC22A3 SLC2A3 SLC30A9 SLC35F5 SLC38A1 SLC38A2 SLC45A4 SLC4A7 SLC5A11 SLC7A11 SLC7A5
SMAD2 SMARCA1 SMIM14 SMIM31 SNX6 SOCS4 SORL1 SOS1 SPAG9 SPATA6L SPG21 SPRED1 SRPK2 SRSF4 ST6GAL2 ST8SIA4 STK24 STRN3 STXBP5 SUCO SULT2B1 SYAP1 SYNE2 SYT17 TAF15
TANC2 TANGO6 TANK TAOK1 TASP1 TBC1D22B TC2N TCF7L2 TENT5A TFCP2 TFPI THSD4 THSD7A TIPARP TM4SF20 TM9SF3 TMC5 TMC7 TMEM165 TMEM230 TMEM41B TMOD3 TMPRSS4 TNFRSF10B TNPO1
TNPO3 TNS3 TP63 TPM1 TPM4 TRA2A TRAM1 TRIO TRIP4 TRPC1 TSG101 TTC19 TTC28 TTC3 TTC39C TTC7A TULP4 TXNDC15 TXNRD1 TYW1B UBAP1 UBE2Q2 UBR1 UBR3 UBXN4
ULK1 UNC13B UPF2 USH1C USP53 USP9X VCL VOPP1 VPS13D VPS35L WDR72 WIPF1 WNK1 WSB1 WWP1 YBX3 YWHAG YWHAZ ZBTB20 ZBTB35 ZFHX3 ZNF331 ZNF638 ZNF652 ZSWIM6

Down-regulated or lower (500):
DDX46 RAB14 CENPK SMC3 ATP5F1B EFNA5 XRCC6 CD151 UTRN EPB41L4A SYNGAP1 MELK RARB H4C3 NOP56 DARS1 WDR1 CUEDC1 CNNM1 WWC2 PPP1CA BRIP1 MAP2K2 ICMT TPR
SPATS2 ATAD5 PPP1R9A PCSK5 VEZT SQSTM1 PHC3 ENAH CEP350 PM20D1 ATOSA NMRAL1 SNRPD2 DNAJC5 PIK3C2A KIDINS220 SDC1 CEMIP2 RPL4 TPX2 RTTN BAZ1A POLA1 HSP90AB1 RAD18
FRK P3H4 GOLGA4 NSMCE2 SCAF8 LY6E TMEM192 CLIC1 EIF3I ZFC3H1 SYT1 PRNP CHAF1A HIPK2 PHGDH FAF1 SRRM1 PRRC2B MCM8 HSPD1 BMPR2 PPP3CA FUS SMAP1 MARK2
NEIL3 KIF5B KRT8 FBXO17 TMCC1 NPEPPS MCM10 ZFR PRSS23 CKAP5 ATAD2 TNRC6A PRPF40A RPL19 KDM1A TENT4B NRCAM OSBPL10 BUB1 CDK5RAP2 USP14 NCAPD2 AKR1C3 CLTC RPS19
KIF18B RAB10 SEMA3C WWTR1 SIPA1L1 HSP90AA1 VPS72 CLU DOCK10 FASN MB21D2 ATP1B1 COA7 MGST1 PTCD3 VPS53 ZNRF3 WWOX GPX2 ATP9A RRM1 RPS20 PRMT5 SH2D4A NPLOC4
CDYL IKBIP FTH1 RPL7A NPAS2 ANXA1 LRP8 STAT3 PMS1 SGPP1 CHD7 TJP3 NDUFS8 NOP58 GALNT2 ABCC2 SET CENPE PRIM2 ASPH PSMD1 KNTC1 TASOR C1QBP EMP2
API5 RTN4 HELLS PSMF1 CCNI MIS18BP1 ANTXR1 IMMP2L RABEP1 AHCYL1 RAPGEF1 TUBB RREB1 EGFR ZMYND8 HNRNPUL1 CCT4 TLK1 TRIM44 GPS2 ZFP36L2 TET2 UBB NQO1 AFG2A
MYOF ADGRV1 LIN9 RAD51B XPO1 HNRNPLL RSPO3 DPP8 DMXL2 NFIB GNB1 XRCC5 PARPBP SNRNP70 DLGAP3 MTCH2 UCK2 ABI2 PRPSAP2 MED13 DYNC1H1 LRP1B TSC2 ACACA PLEC
ZHX3 EIF4G2 GCLM PUS7 HECW1 AKR1C1 ASH1L GNAS CKAP4 KRT7 LOC112694756 GNPDA1 EIF5AL1 PGRMC2 XIAP ELOVL6 NUDC TKT IPO9 SLC39A11 MCPH1 NKTR CTNNA1 PKM SRPK1
B4GALT5 MGAT5 NUCKS1 TMX4 HSPA4 DCAF10 CPLX2 LDHB ELF2 MPG DNAJC1 ABTB2 FANCI BAZ1B DNAJC13 KPNA6 LPCAT3 KRT81 TAOK3 IQGAP1 RNF43 KPNB1 S100A4 UBC RPLP1
AKAP1 PRDX1 RPL5 GPATCH2 ABHD12 SLC3A2 TP53 HSPH1 R3HDM1 MKI67 KIF21A AHNAK AKIRIN1 TPI1 ANKRD11 AQR ENO1 BRCA1 CCND3 ITGB5 LARS1 RUVBL2 PKP4 CALR ACAP2
GRB10 FKBP4 VPS13C GPRC5C EIF4G3 VDAC2 GAPDH ATAD2B CHD1 CNTLN DTL NME1 SCD TMEM97 ZZEF1 EIF3B TBC1D22A QSER1 CCT7 DPYSL2 ATRX EPHX1 ARL4C NCKAP1 SND1
VIM SLTM PTK2 PON3 GMPS PARK7 SACK1H PAWR ARHGAP24 ATF7IP2 COPS6 CTBP2 RSRC1 BRWD1 TRIM37 G6PC3 GSTP1 IGF2BP1 SRSF10 EIF3A ARMC1 ABL2 SLCO3A1 MORC4 RPS3
VDAC1 TGOLN2 MDM2 ANKLE2 CENPF USP13 CSDE1 SEPTIN9 UBTD2 CSNK2A2 KPNA3 QRICH1 ESF1 CCND1 TM9SF4 RNF213 MRTFA MINK1 PIR TMSB4X CENPP CPNE4 IARS2 PRKDC HSP90B1
OSBPL3 PTPN3 BCAP31 KPNA2 TEAD1 SIPA1L3 TOR1AIP2 ECPAS SPECC1 EARS2 PACSIN2 CMIP BNC2 POLK PSPH CTSD ECT2 MAP4K4 CAPNS1 UBE2N MCM9 MPRIP SREBF2 AFG3L2 SFTPA2
FADS2 EIF5B NCAPG2 MRPS27 ZBTB38 RPS27A PRPF6 CALM2 ACTN4 BSG TRIM28 ZC3HAV1 RBFOX3 LPIN1 COX5B MCM4 SMAD6 NKAIN3 PA2G4 LPP RPL29 WDR62 ZNF367 PSMA3 KRT18
ALDH3A1 RAD9A UGDH RBM47 BPTF HNRNPK KDM3B CD44 TOP2A KIF11 CHD3 AKR1C2 THRAP3 TJP1 RPS2 RNASE12 CANT1 ACTN1 TAGLN2 NRIP1 PTGR1 KANTR CCDC47 FTL FLNB
PCDHB16 FLNA RBM15 GRAMD1B WDR70 ABTB3 GTF2I TUBA1B HDGF ZNF146 SPTBN1 ATP1A4 LRP10 PELP1 LARP1 COX8A ALDH1A1 DNMBP BCL2L13 APRT NRP1 PSMD2 HNRNPC SLC1A5 BFAR
DHRS3 KMT2D DCBLD2 DENND1A SMIM44 RCOR3 ACOD1 NOCT CERS6 EFTUD2 EIF3H TMPO MDH2 RBMX PRRC2C EXOC6B BLVRB RAB11FIP3 TANC1 KDELR1 ASPM CDS2 SMAD3 PFN1 ABCC3
KANK1 TASOR2 STX8 RPRD2 UBL4A NEBL RDX ILF3 BRI3BP SMC5 WDR43 HELZ CHD8 AKR1B10 POTEF SNRPB MUSK SLC6A4 CALM1 ACSL3 KTN1 RPS5 NRDC HRNR DSPP

Gene set: A549 UNC1999 10NM 72H
